# BRD-K72424071

Organism: Homo sapiens
Source: Harmonizome dataset LINCS L1000 CMAP Chemical Perturbation Consensus Signatures
Set type: small molecule perturbation
Association: gene-small molecule associations by differential expression of gene following small molecule perturbation
Measurement: gene expression by L1000 assay

Increased expression (213):
TTC19, CTSW, THOC5, NAA40, CNOT2, CERK, CCNJL, TOE1, NDNF, STK39, RHOF, GTPBP1, CXCR3, ACACA, NDUFB2-AS1, NFYC, DEPDC5, NOTCH2NLA, SFXN1, EMC1, PDSS2, NDRG3, UQCR10, XYLT2, CIDEC,
PIK3CD, RTCB, VAV1, MT1X, NKIRAS2, ETV1, PKDREJ, IFT27, POLR2A, KPNA6, NPRL3, URB1, ESR2, SFI1, PRAME, TIMP4, GGT1, ZC3H12A, RBM28, TNFRSF1A, SPOP, RAB36, CBY1, SPECC1L, RNFT2,
MMP2, KIAA0319L, HARS1, CILK1, SHOX2, IL1B, CDCP1, GOLGA8A, LZTR1, SF3A1, ANK2, METTL1, MTCL1, WDR6, TRPM3, LEP, USB1, TBL2, DVL2, PSME3, FZD2, DOCK3, IGF2BP3, SRGAP3, TLE2,
FBXW4P1, TTC38, RPH3AL, RIT2, ATXN2, CRTC3, SELPLG, NEFH, PRR5, CYBC1, ADGRE2, IGF2BP2, TMEM184B, MYT1, TRIT1, TTI1, TNMD, SNU13, THAP7, RNF187, BCL3, HAVCR1, SLC24A1, ADAMTS9, RANBP3,
CAMTA2, CD96, PPIP5K1, GAS2L1, SNF8, CEP112, HNRNPUL1, KIR2DL1, CYP2A13, ACTR8, ANKEF1, NACA4P, MPP3, MAT2A, CHST11, TBL1X, ZZEF1, NUP85, CDK12, RSPH14, MORC2, ZP2, SETD4, TBC1D30, NOP14,
CHRDL1, RNF40, PRKRIP1, GCAT, AGO1, ZNF500, KIF18B, SRRD, ACTMAP, ERBB2, NHERF4, NUP107, LAMB2, DROSHA, CYFIP2, MRGBP, CRTAM, NUP43, TNN, OSBP2, UBR4, HECTD4, DIP2A, CNNM3, GOT2,
LRP8, FAM50B, OCEL1, UBE2O, PITPNC1, ABHD14A, DEFB4A, SPOCK1, SMURF2, XRCC2, ELMO2, ZNF562, CS, ECHDC2, ADAM22, C1orf56, GABRG2, PTPN4, GMPS, PPP1R17, DPY19L1, GTPBP2, ACKR1, MC3R, FADS1,
KRIT1, VPS4A, NF2, MLF2, SPATA6, XPNPEP2, SLC25A11, STRADA, LRP4, POLR1B, FKBP9, FKBP4, RPL23AP32, ARMH3, TMX2, ENGASE, SF3A3, DNAJC16, ZNF652, ELOVL6, FGF2, KCNJ16, EP300, NKG7, POLR2J4,
HCK, LITAF, MYG1, DENND5B, CDC7, MDC1, RBL1, SRSF6, SPIN2A, HPS4, MAST2, STAT6, ESRRB

Decreased expression (204):
DUSP11 UBE2A B3GNT2 CRLF1 RAB2A HSP90B2P CDK2 ITGB5 CBR1 METRN STK25 NRGN ANP32E RBM7 CDC50A ITGB6 PAPSS1 SCP2 MAG TJP2 PER3 SF3B4 SIPA1L1 GOLGA5 ETNPPL
SAMD9 MTDH PTTG1IP AGPS NUDT3 FCHSD2 ELF1 STX1A ZC3H13 IFNGR1 ZNF22 EPHB6 MED4 CAMKV CALCRL PCSK2 CTAGE9 AHR ATP6V1H TMPRSS4 SPIN1 NIPBL IL4R PLEKHF2 NMD3
INHBA COPB1 GNAI3 MFN1 CACNG3 URI1 ETFA TMEM47 COPS5 ASF1A DLGAP2 SLC9D1 PJA2 COPS8 OSTF1 DUSP10 TMED10 RSU1 S100A14 FMR1 YTHDF3 SENP6 RGCC MEX3D LMAN1
BNIP2 GLUD2 CCDC6 SMAD4 ZPR1 EMC2 SORBS2 VPS26C STK17B ACTN1 FGFR2 ARPP21 CDK5R2 TTN SLC1A2 PPP1CA MBD2 HBS1L LPAR3 NNT SQLE KRCC1 ZXDB EED STK38L
RALA RNF139 DDX50 PHF11 SPTLC1 CEPT1 GRK2 MN1 ABI1 SERPINI1 PLCB1 RNH1 AKR1C3 RIMBP2 EMP1 TGDS TRIP11 CHMP1B NCK1 LY6H SOX4 TOLLIP TMOD3 ZFYVE21 CD14
TLK1 SLC38A2 SYPL1 UBE2V1 SH3BP5 SEPTIN11 TXNL1 CLEC2B SERPINA10 ZNF195 TBL1XR1 PIBF1 DDN FEV RAB1A MED17 TACR3 RAP1A UBXN4 STAM SP100 NAA35 MAS1 AZIN1 SCN3B
HSP90AA1 MARCHF7 ST6GALNAC5 UBL3 HRAS ISOC2 KCNN3 JCAD ANKRD12 CYB5R4 ZDHHC13 TOP6BL ESRRA RYK AKAP11 PDYN ZNF365 CHST1 OLR1 LAMP2 PIK3CA LDB2 TIMM23 SEPTIN2 HIKESHI
GJB3 SEM1 PDLIM3 RCHY1 CDKN2D MTO1 INSIG2 RCOR1 MAPK8 RANBP9 ARHGEF5 SMU1 LIG4 XRCC4 IMPA2 E2F5 TNNI2 PJA1 ATF6 PDS5A TRAM1 PKIA EAPP CAVIN2 RTCA
CAMK2A CYP2J2 CREG1 TGFBR1
